Plasmodium chabaudi_mouse_white blood cells (WBCs) from spleen_GDS2524_microbe:189
Mus musculus, Enrichr library Microbe Perturbations from GEO

Study: GDS2524
Set type: genes differentially expressed after infection
Resource: http://www.ncbi.nlm.nih.gov/geo/

Up-regulated or higher (372):
Gapdh, Hspd1, Ctsd, Cox6b1, Dnmt1, Pnp2, Trim10, Eif3d, Gm6788, Pnp, Cpox, Ftl1, Acsl5, Hmbs, Hmgn2-ps1, Atp5f1b, Sap18b, Pgk1, Vdac2, Metap2, Ces2g, Eif3b, Ly6c1, Rhd, Serpina3g,
Hpf1, Nutf2, Hmga1b, Naca, Timm23, Mpp1, Psmc3, Hmgb3, Iglv1, Tmem14c, Ighg1, Calr, Rpia, Fabp5, Ahsp, Ncapd2, Set, Snu13, Camp, Nfe2, Tkt, Fth1, Psmd14, Lgals3, Igkv6-23,
Etfb, Mif, Hspe1, Slc25a39, Lgals1, Ptma, Alad, Gata1, Fam117a, Hdgf, Tmcc2, Oaz1, Anp32b, Xpnpep1, Ighg3, Fech, Ndufa1, Rps27l, Nhp2, Jchain, Ybx1, Creg1, Ddx39a, Ndufb7, Ltf,
Gzmb, Cct5, Tubb5, Pebp1, Eef1e1, Slc16a1, Phf5a, Lyz2, Ndufc2, Lig1, Gm16374, Impdh2, Aqp1, Abcb4, S100a9, Rpa1, Psma2, Tfrc, Rrm1, Wfdc21, Uqcrfs1, Phb2, Anxa1, Vdac1, Klf1,
Pycr2, Cycs, Atp5me, Hba-a2, Sec61g, Ppib, Vcp, Kel, Gm8225, Cfl1, Psma7, Hnrnpab, Ngp, Snx3, Rexo2, Npm1, Eif5a, Ubac1, Cd24a, Epb41, Igkv12-46, Hmgb2, Cox5b, Blvrb, Ezh2,
Cct6a, Gm12508, Marchf2, Ywhae, Nedd8, Gstm5, Lsm3, Ranbp1, Atp5mf, Uqcrb, Bud31, Eif4h, Ucp2, Tpi1, Ube2c, Polr2l, D17H6S56E-5, Atp5f1c, Gpx1, Cox7a2, Erh, Mki67, Pbk, Hprt1, C1qbp,
Birc5, Gypa, Cenpa, Esd, Cox6a1, Gpx4, Rps2, Fen1, Slc4a1, Mt1, Cox6c, Tnfaip2, Atp5mj, Tma7, Lgals9, Eif4a1, Chchd2l2, Psme1, Hax1, Cdk2ap1, Dmtn, Cks2, Igtp, Hars1, Cldn13,
Psmd2, Pcna, Mcm3, Xbp1, Cyc1, Ca2, Igkv9-120, Cox4i1, Asns, Rpl36al, Atp5mc1, Prdx2, Ifitm3, Pigq, Cdc20, Atp5pb, Bsg, Arln, Smc2, Cd177, Ermap, Cdk4, C1qtnf12, Pomp, Ighm,
S100a8, Srm, Hbb-b2, Gm13430, Mthfd1, Mpo, Dek, Hp, Ube2s, Atp5pf, Ca1, Mt2, Mad2l1, Got2, Mdh2, Rbm3, Anapc5, Fbl, Ybx3, Tipin, Ruvbl2, Tuba1b, Gclm, Cops3, Ctbp1,
Rhag, Pabpc4, Spcs1, Slpi, Ssrp1, Uqcrc1, Hebp1, Tcp1, Coxfa4, Ran, Prdx3, Kpna2, Ppa1, Cks1b, Cdr2, Cdc6, Cdk1, Mkrn1, Bex3, Ifrd2, Psmb5, Nt5c3, Csnk2b, Ighg, Rpl7a,
LOC100504949, Ppm1g, Taldo1, Igkv8-30, Ccnb1, Nop10, GM20253, Stmn1, Rbbp7, Hk1, Hint1, Picalm, Stard10, Psmb7, Tuba4a, Psma5, Plac8, Tent5c, Tspo2, Tk1, Eno1b, H2ax, Pglyrp1, Atp5f1a, Ppia,
Ndufb9, Rsad2, Txn1, Nme1, Lyz1, Odc1, Lcn2, H2az1, Banf1, Ccnb2, Ighg2b, Ldha, Cct7, Elane, Slc25a37, Mcm7, Uqcr11, Tfdp1, Chil3, Tomm6, Gstp1, Ccne1, Rab5if, Atp5pd, Gm10709,
Ccna2, Eif3i, Ctsb, Hsp90aa1, Bpgm, GM6453, Hemgn, Gmnn, Chchd2, Gbp2, Psmb4, Aldh1a1, Mcm4, Slbp, Rpn1, Dhrs11, Ctse, Ly6a, Isca1, Cmas, Hbb-b1, Rpl28, Ifitm6, Top2a, Sdcbp,
Mcm2, Cox8a, Tal1, Morf4l2, Phf10, Psmb2, Prtn3, Snrpd2, Paics, Lbr, Ankrd13a, Hmgb1, Dstn, Cct2, Ccnd3, Sumo2, Xpo7, Snrpg, Asf1b, Pdcd5, Mcm5, Snrpe, Pclaf, Mcm6, Snca,
Tgtp1, Slc25a3, Psmd1, H2ac23, Cox5a, Atp5if1, LOC100503055, Urod, Psmc2, Nudt21, Rrm2, Sdhb, Isg20, P4hb, Ndufb8, Gars1, Atp5f1d, C3, Slc25a5, Alas2, Oaz1-ps, Atp5mc3

Down-regulated or lower (228):
Btg2, LOC100048552, Srgn, Rpl26, E430024C06RIK, Uba52, Rpl21, Ripor2, Rps16-ps2, Unc93b1, Cnn2, Laptm5, Junb, Ier2, Ptpn18, Rpl17-ps9, Arhgef1, Cd19, Ms4a1, Dock2, Ly6d, S100a10, LOC381765, Sh3bgrl3, Cd37,
LOC100503721, Dusp2, Fos, Cd53, Rpl12, Rps15, Rbm39, Tcra, Snx2, Ppdpf, H2-Aa, Ets1, Rgs2, Rasa3, Cr2, Adgre5, Selplg, Prkcb, Rpl34, Zfp36, 1200015M12Rik, Rps28, Tsc22d3, Arpc2, Rpl31-ps12,
Rps4x, Shisa5, Bach2, H2-Q7, Sell, Ptprc, Nr4a1, Rpl23a, Il2rg, Ptprcap, Rpl36, Rps27rt, Rpl17-ps10, Eef1b2, BC094435, Rps23, Arhgap45, Eef1a1, Jund, Rpl27a, Rplp2, Foxp1, Ubc, Selenop, Cd79b,
Eif4a2, Ltb, Actb, Cd52, Ablim1, Cox7a2l, Spib, Gm10335, Satb1, H2-Ab1, Rpl18, Rpl5, Hvcn1, Gm12191, Gm4076, Rps3, Ms4a6b, Rps18-ps6, Rac2, Atp1b3, Rps9, Rpl19, Clk1, Rhob, Gimap6,
Stk38, Rps20, H2-Eb1, Sash3, Coro1a, Tmsb4x, Mcl1, Tnfrsf13c, Rnaset2a, Dusp1, Gm12481, Rps11, Ier5, Fau, Txnip, Rplp1, H2-DMb2, Macf1, Ccr7, Cytip, Ypel3, Rpl7, Msn, Rpl3, Cd8b1,
Rps10, Rps27a, S1pr1, Ctsh, Rps7, Blk, Pdcd4, Rpl37a, Crip1, Saraf, Rpl13a, Rps6-ps4, Rpl11, Mndal, Rps3a1, Ppp1r15a, Cd83, Gm5805, Rpl13, Srsf5, Gzma, Cd2, Ddx5, Igh-VJ558, Rplp0,
Rnf167, LOC665506, Plekha2, Rps15a, Rps19, Cxcr4, Dtx1, Gm10268, Rps14, Trav9d-3, Rpl36a, Sun2, Stk17b, Lcp1, Arhgdib, Dgka, Cd79a, Ifi27l2a, Rpl31-ps17, Rpl38, Limd2, Rpl35a, Cd74, Rps5, Blnk,
Slfn2, Rps24, Scd1, Rap1b, Arhgef18, Eif1, H3f3b, Serp1, Cd72, Gm6402, Apoe, Cd22, Rpl9, 3930401B19Rik, LOC630855, Rps21, Napsa, Actg1, H2-Oa, Rps29, Zfp36l1, Eef2, Thy1, Rpl10, Actr3,
Klf2, Mylip, H2-DMa, Rcsd1, Ms4a4b, Ly86, H2-Ob, Btg1, Ccnl1, Tnfrsf13b, Cd3d, Rpl6, Tmsb10, Rps8, Ifi209, Nfkbia, Rpl23, Smim14, Lsp1, Egr1, Ctss, LOC100044627, Swap70, Tpt1, Npc2,
Stk10, Lck, Gimap3
